Set: Genes Changed In Microglia Of AD Model Mice PMID26001565
Species: Mus musculus
Database: Enrichr library HDSigDB Mouse 2021
Study: PMID:26001565
Set type: gene signatures collected for Huntington's disease research
Resource: https://www.hdinhd.org/

Genes (1488):
Abca5, Abca7, Abca9, Abcb4, Abcc3, Abhd14b, Abi2, Abi3, Abl1, Abtb1, Acadl, Acbd6, Acot1, Acot10, Acot11, Acp2, Acsbg1, Acss2, Actb, Actn1, Actr1b, Actr3b, Acvr2b, Acy1, Ada,
Adam15, Adam9, Adamts1, Adamtsl2, Adarb1, Adcy1, Adcy4, Adgre1, Adgrg1, Adgrg5, Adm, Adora1, Adora3, Adrb2, Aebp1, Aebp2, Afap1l1, Aga, Agpat4, Ahcy, Ahcyl1, Aif1, Aig1, Akap1, Akna,
Akt3, Alas1, Alcam, Aldh1l2, Aldh5a1, Aldoa, Aldoc, Alkbh2, Alkbh4, Alox5ap, Ampd2, Amph, Angptl4, Angptl7, Anp32b, Anxa2, Anxa4, Anxa5, Anxa7, Anxa9, Aopep, Ap1b1, Ap2a2, Ap2m1, Ap3b2,
Apbb2, Aplp2, Apobec1, Apoc1, Apoc2l, Apoc4, Apoe, Areg, Arhgap22, Arhgap27, Arhgap30, Arhgap4, Arhgap45, Arhgdib, Arhgef10l, Arid1a, Arid3a, Arid3b, Arih2, Arl2bp, Arl5c, Arl6, Armc3, Armc7, Arnt2,
Arpp21, Arrb1, Arrdc4, Arvcf, Asb10, Asb11, Asb2, Ascl2, Asl, Atf5, Atf7, Atg7, Atp10a, Atp13a1, Atp13a2, Atp1a1, Atp1a3, Atp1b1, Atp1b3, Atp6v0a2, Atp6v0d2, Atp6v0e2, Atp6v1a, Atp6v1c1, Atp8a2,
Avpi1, Axl, Azin1, B2m, B4galt1, B4galt2, B4galt4, B9d1, B9d2, Baalc, Bach1, Baiap2l2, Bax, Bbs2, Bbs9, Bcan, Bcar3, Bccip, Bckdha, Bcl10, Bcl2, Bcl2l2, Bcl3, Bcl6, Bcl9,
Bex1, Bid, Bik, Bin1, Bmf, Bmp2k, Bmyc, Bnip3, Bola2, Borcs7, Bsg, Bst2, Btbd1, Btd, Btg2, Btla, Bzw2, C1qb, C1qc, C1rl, C5ar1, Cacna1a, Cacna1f, Cacnb4, Calm2,
Camk2d, Camk2n1, Camkk1, Camkv, Camta2, Capg, Capn3, Capza2, Card11, Casc3, Casp2, Casp8, Cast, Ccdc12, Ccdc28b, Ccdc86, Ccdc88b, Ccdc93, Cchcr1, Cck, Ccl24, Ccm2, Ccnd1, Ccr5, Cd14,
Cd163, Cd164, Cd274, Cd28, Cd300lf, Cd302, Cd33, Cd34, Cd36, Cd52, Cd63, Cd68, Cd69, Cd70, Cd74, Cd79b, Cd81, Cd82, Cd84, Cd9, Cd99l2, Cdca7, Cdh22, Cdh23, Cdkn1a,
Cdkn1c, Cdkn2a, Cdkn2b, Cdkn2c, Cdo1, Cenpo, Cep43, Cep68, Cfap161, Cfb, Ch25h, Chaf1b, Chgb, Chpt1, Chst10, Chst11, Chst2, Chst3, Chst7, Chst8, Chsy1, Cib1, Cish, Cited2, Cited4,
Ckb, Cklf, Cldn11, Clec1a, Clec2f, Clec7a, Clic1, Clic4, Clint1, Cln6, Cln8, Cmtm6, Cmtm7, Cmtm8, Cnksr2, Cnot8, Col27a1, Col9a2, Colec12, Copz2, Coq10b, Coq7, Coro1a, Coro1c, Coro2a,
Cox5b, Cox6a2, Cox6b1, Cpeb1, Cpeb2, Cplx1, Creb3l2, Creld1, Crem, Crim1, Crip2, Crkl, Crtap, Crtc1, Cryba4, Crybb1, Csad, Csf1, Csf1r, Csk, Csnk1d, Csnk2a1, Cspg4, Cspg5, Cst3,
Cst7, Cstb, Cstf2t, Cstf3, Ctdsp1, Ctnna3, Ctnnal1, Ctnnd2, Ctsb, Ctse, Ctsf, Ctsl, Ctsz, Cttnbp2nl, Cx3cr1, Cxcl10, Cxcl14, Cxcl3, Cxcr4, Cyb5a, Cyb5r1, Cybb, Cybc1, Cycs, Cyren,
Cysltr1, Daam1, Dab2ip, Dact1, Daglb, Dap, Dapp1, Dbp, Dctn5, Ddhd1, Ddit4, Dennd1c, Dennd2a, Dexi, Dgke, Dgkz, Dhcr24, Dhcr7, Dhrs4, Dhx32, Dhx33, Dhx40, Dhx58, Dido1, Dipk2a,
Diras2, Dkk2, Dlgap3, Dnajb5, Dnajc12, Dnajc7, Dnase1l1, Dnm1, Dock3, Dock4, Dock6, Dok3, Dok4, Dot1l, Dpp3, Dpp7, Dpys, Dst, Dtnbp1, Dtx4, Duoxa1, Dusp15, Dusp22, Dusp28, Dusp3,
Dusp6, Dusp7, Dync1i2, Dync1li1, Dynlt3, Dyrk4, E2f3, E2f6, Eaf2, Ebi3, Ebpl, Echs1, Eef1a2, Eef2, Eef2k, Efemp2, Efna5, Efnb1, Egln2, Egln3, Egr2, Eid1, Eif2s2, Eif4b, Ell2,
Elmo1, Elovl1, Elovl5, Elovl7, Eng, Eno1b, Eno3, Enpp1, Ensa, Entpd4, Entpd5, Epb41l2, Epb41l3, Epha2, Ephx1, Epn1, Epn2, Eps8, Ero1a, Espl1, Etfb, Etnk2, Ets1, Ets2, Etv1,
Etv4, Etv5, Extl2, Extl3, F11r, F13a1, F2r, F3, Fabp3, Fabp5, Fahd2a, Fars2, Fblim1, Fbxo21, Fbxw4, Fcgrt, Fchsd2, Fcsk, Fdps, Fem1a, Fem1b, Fem1c, Fen1, Fer, Fes,
Fez2, Fgd2, Fgd3, Fgf1, Fgf13, Fgl2, Fgr, Fkbp1b, Fkbp2, Flcn, Flt1, Flywch2, Fmnl3, Fndc4, Folr1, Frmd4b, Fuca1, Fundc2, Fxyd5, Fxyd6, Fyn, Fzd4, Fzd7, Gaa, Gabarapl1,
Gadd45g, Gal3st2c, Gal3st4, Galc, Galk1, Galnt10, Galnt12, Galnt4, Galnt9, Gapdhrt2, Garnl3, Garre1, Gas7, Gatm, Gba2, Gbp2b, Gca, Gcat, Gch1, Gclc, Gcnt1, Gcnt2, Gdf15, Gdf9, Gfap,
Ggh, Ggta1, Ghr, Gimap1, Gimap6, Gla, Glb1, Glcci1, Glmn, Glmp, Gltp, Glul, Gm2a, Gmeb1, Gmfg, Gmip, Gmpr2, Gna14, Gna15, Gnai2, Gnas, Gnb2, Gng10, Gng12, Gng2,
Gng3, Gnpda1, Gnptab, Gnptg, Golm1, Golph3, Gp9, Gpd1, Gpd2, Gpha2, Gpm6a, Gpnmb, Gpr162, Gpr4, Gpr65, Gpr84, Grap, Grhl1, Grk2, Gsn, Gspt1, Gstm2, Gsto1, Gstt1, Gtf2i,
Gtf3c4, Gusb, Gys1, H6pd, Haao, Habp4, Hacd2, Hat1, Hbegf, Hck, Hcst, Hdac10, Hdac9, Heatr1, Heatr5a, Hectd2, Hemk2, Herc2, Hes1, Hes5, Hexa, Hexb, Hfe, Hgsnat, Hif1a,
Higd1a, Hint3, Hip1, Hipk2, Hk1, Hlf, Hmgb1, Hmgn3, Hnmt, Homer1, Hps3, Hps4, Hpse, Hscb, Hsd17b4, Hsd17b7, Hspa2, Htatip2, Iah1, Id3, Idh2, Idh3g, Idi1-ps1, Ier2, Ier3,
Ifi30, Ifi44, Ifih1, Ifit2, Ifit3, Ifitm2, Ifnar2, Ifngr1, Ift122, Ift22, Ift57, Igbp1, Igf1, Igf1r, Igfbp4, Igfbp5, Igfbp6, Ikzf1, Il12b, Il16, Il17ra, Il18bp, Il1a, Il1b, Il1r1,
Il1rl1, Il1rn, Il21r, Il23a, Il27ra, Il2rg, Il3ra, Il4i1, Il7r, Impact, Impdh1, Inpp5a, Insig1, Iqgap3, Iqsec2, Iqsec3, Irak3, Irf4, Isg20, Itga5, Itga6, Itga9, Itgam, Itgav, Itgax,
Itpr2, Itpr3, Ivns1abp, Jag2, Jak1, Jun, Kbtbd2, Kcnh2, Kcnip3, Kcnj12, Kcnj2, Kcnj4, Kcnk12, Kcnk6, Kcnma1, Kcnmb4, Kctd2, Kctd6, Kdelr2, Kdf1, Khdrbs2, Khdrbs3, Khk, Kif1a, Kif21b,
Kif5c, Kifc2, Klf10, Klf2, Klf6, Klf7, Klhdc8b, Klhl18, Klhl6, Klk8, Kng2, Kynu, Lamc1, Laptm4b, Lats2, Lcp1, Ldb1, Ldha, Ldlr, Lefty1, Lemd2, Lfng, Lgals3, Lgals3bp, Lgals6,
Lgi2, Lgi4, Lgmn, Lhx2, Limd2, Liph, Litaf, Lmna, Lmnb1, Lox, Lrba, Lrch4, Lrfn4, Lrig3, Lrp1, Lrp6, Lrpap1, Lrrc20, Lrrc3, Lrrc8a, Lrrc8d, Lrrfip1, Lrrk1, Lsm10, Lsm4,
Lst1, Ltc4s, Ly6g6e, Ly9, Lyl1, Lyzl4, Macrod1, Maf, Maff, Maged1, Malt1, Mamdc2, Mansc1, Map3k3, Map4k2, Map4k4, Mapk10, Mapk12, Mapk14, Mapk7, Mapk8ip3, Mapkapk2, Mapkapk3, Marcks, Marcksl1,
Mbd2, Mbp, Mcc, Mcoln1, Mcoln2, Mcts2, Mdfic, Med12, Mef2d, Meltf, Meox1, Metrn, Mfap3, Mfge8, Mfng, Mgat1, Mgat4a, Mgat5, Mgll, Mgmt, Mgst3, Mib2, Mif, Mif4gd, Minar1,
Mitf, Mknk2, Mlph, Mmaa, Mmab, Mmd, Mmd2, Mmp11, Mmp2, Mocos, Mocs1, Mpg, Mpp1, Mpp4, Mpst, Mr1, Mrc1, Mrgpre, Mrnip, Mrpl3, Mrpl30, Mrto4, Msmo1, Mta3, Mtcp1,
Mthfs, Mtmr11, Mtss1, Mtus1, Mvd, Mx2, Mxi1, Mxra7, Mydgf, Myh9, Myl2, Myo18a, Myo1d, Myo5a, Nab1, Nab2, Nagk, Naglu, Nap1l1, Nav1, Nbl1, Ncaph, Ncf4, Nckap1l, Ncoa3,
Ncoa4, Ndfip1, Ndor1, Ndrg4, Ndufa1, Ndufb2, Nefl, Neil2, Nek5, Nenf, Nexn, Nfam1, Nfatc2, Nfic, Nfkb2, Ngef, Nhlrc1, Nip7, Nipsnap1, Nisch, Nlrp3, Nmb, Nme4, Noct, Nod2,
Nos1ap, Notch2, Npc2, Nphp3, Npm1, Nr1d1, Nr2c2, Nr2f6, Nr4a3, Nrbf2, Nrip1, Nrm, Nrp1, Nrp2, Nrsn1, Nsg2, Nsl1, Nsmce2, Nt5c, Ntsr2, Nuak1, Nucb2, Nudt16l1, Numb, Nup54,
Nup88, Ola1, Olfm1, Olfml2b, Olfml3, Oma1, Ophn1, Os9, Osbpl3, Osbpl8, Osgin1, P2rx1, P2rx4, P2rx7, P2ry12, P2ry13, P2ry6, P3h3, Padi3, Paf1, Pak1, Pank4, Panx1, Pbp2, Pbx2,
Pcbd1, Pcp4, Pdcd1, Pdcd2l, Pde2a, Pde4b, Pde8b, Pdgfc, Pdk1, Pdk3, Pdlim4, Pdlim5, Pdxk, Pdzk1ip1, Peli2, Pelo, Perp, Pex12, Pfkfb4, Pfkl, Pgam1, Pgghg, Pgk1, Pgm1, Phb2,
Phf23, Phf24, Phgdh, Phlda1, Phlda3, Phldb1, Phyh, Pick1, Piga, Pik3cg, Pik3ip1, Pik3r1, Pik3r5, Pim3, Pip4k2a, Pisd, Pitpnm1, Pkd1l2, Pkig, Pkp2, Pla2g12a, Pla2g6, Plaur, Plcd1, Plcd4,
Plcg1, Plcl2, Pld1, Pld3, Pld4, Plek, Plekha1, Plekhb2, Plekhg5, Plekhh2, Plekho1, Plod1, Plpbp, Plpp1, Plpp2, Plscr3, Plxna2, Plxna4, Plxnb3, Plxnc1, Plxnd1, Pmaip1, Pmm1, Pmvk, Pnrc1,
Pnrc2, Pofut1, Pofut2, Pogk, Pole3, Polr2d, Ppard, Ppfibp1, Ppfibp2, Ppm1j, Ppm1l, Ppme1, Ppp1ca, Ppp1r3c, Ppp1r9b, Ppp2r2c, Ppp3cc, Ppp4r1, Ppt1, Prag1, Prdm1, Prdx4, Prdx6, Prickle1, Prim2,
Prkab1, Prkag2, Prkca, Prkch, Prkg1, Prnp, Procr, Prpf8, Prpsap2, Prr14, Prr15, Prrg4, Psat1, Psd4, Psen2, Psmb6, Psmb8, Psmc3, Ptbp1, Pten, Ptger3, Ptger4, Ptgs1, Ptgs2, Ptn,
Ptp4a2, Ptpn1, Ptpn2, Ptpn5, Ptprj, Ptpru, Ptrh1, Pvr, Pxdn, Qpct, Qpctl, Qprt, Qrsl1, R3hdm2, Rab11fip4, Rab15, Rab20, Rab32, Rab35, Rab3d, Rab3il1, Rab43, Rab6b, Rab7b, Rabggtb,
Radx, Rai14, Ramp1, Ramp3, Ranbp10, Rap2a, Rap2b, Rapgef5, Rassf1, Rassf2, Rassf3, Rassf5, Rbbp9, Rbpj, Rcc2, Rcsd1, Reep5, Relb, Rell1, Renbp, Reps2, Rftn1, Rftn2, Rgl1, Rgl2,
Rgs1, Rgs10, Rgs14, Rgs16, Rgs19, Rgs2, Rhbdf2, Rhob, Rhobtb2, Rhoc, Rhof, Ripk4, Rmnd5b, Rnase12, Rnase4, Rnase6, Rnd1, Rnf128, Rnf135, Rnf145, Rnf150, Rnf167, Rnf215, Rnf4, Rnf43,
Rnpepl1, Rogdi, Rom1, Ropn1l, Rora, Rp9, Rplp1rt, Rpp38, Rps6ka1, Rrad, Rrp1b, Rsad2, Rspo1, Rtl5, Rtn1, Rtn4rl1, Rtp4, Rtraf, Rubcn, Rusc2, Rusf1, S100a1, S100a10, Sall1, Samd4b,
Samhd1, Sardh, Sav1, Scamp2, Scamp5, Scarb1, Scg2, Scly, Scn2b, Sdc3, Sdc4, Sdf4, Sdk1, Sec14l2, Sec16b, Sec63, Seh1l, Selenop, Selplg, Sema3f, Sema4b, Serhl, Serinc3, Serpine1, Serpine2,
Serpinf1, Sertad1, Sesn1, Sez6l2, Sf3b1, Sf3b3, Sft2d2, Sfxn3, Sfxn5, Sgcb, Sh2b1, Sh2b3, Sh3bgrl, Sh3bp1, Sh3bp2, Sh3pxd2b, Sil1, Sipa1, Sirt7, Sla, Slamf1, Slamf8, Slc10a3, Slc11a1, Slc12a5,
Slc12a7, Slc13a3, Slc14a2, Slc15a3, Slc15a4, Slc16a3, Slc16a6, Slc16a9, Slc19a2, Slc1a2, Slc1a3, Slc1a5, Slc23a2, Slc24a3, Slc25a13, Slc25a25, Slc25a3, Slc25a4, Slc25a44, Slc25a45, Slc26a11, Slc29a3, Slc2a1, Slc2a3, Slc2a5,
Slc2a6, Slc31a1, Slc35d3, Slc35e4, Slc36a2, Slc39a12, Slc39a14, Slc39a4, Slc40a1, Slc41a2, Slc43a2, Slc44a1, Slc46a1, Slc4a11, Slc4a3, Slc5a10, Slc7a1, Slc7a7, Slc7a8, Slco4a1, Slfn5, Smcr8, Smim26, Smo, Smpdl3a,
Smyd2, Snapc1, Snn, Snph, Snta1, Sntb2, Snx6, Soat1, Socs3, Socs6, Sod2, Sord, Sox4, Sox7, Sp100, Spacdr, Sparc, Spata2, Sphk2, Spic, Spint1, Spp1, Sppl3, Spred2, Sqle,
Sqor, Sra1, Srebf1, Srgn, Srxn1, Ss18l2, Ssbp3, Sspn, Ssr4, Ssx2ip, St14, St3gal5, St6gal1, St6galnac4, St8sia4, St8sia6, Stab1, Stac2, Stambpl1, Stard4, Stard8, Stat2, Stk10, Stk35, Stmn2,
Stmn3, Stx3, Stx6, Sult1a1, Sult4a1, Surf1, Susd6, Svop, Syn1, Syn2, Syngr1, Synj2, Syt1, Syt11, Syt13, Tacc2, Tagap, Taldo1, Tamalin, Tax1bp3, Tbc1d1, Tbc1d10a, Tbc1d13, Tbc1d14, Tbc1d16,
Tbc1d2b, Tbc1d4, Tbc1d5, Tbc1d9, Tbca, Tbkbp1, Tbl1xr1, Tcap, Tceal3, Tceal5, Tceal9, Tcim, Tcp1, Tctn3, Tef, Tesl2, Tex2, Tfpi, Tgfb2, Tgfbi, Tgfbrap1, Tgif1, Tgif2, Tgm1, Tgm2,
Tgs1, Thnsl2, Thra, Thrsp, Tigar, Tigd4, Tiparp, Tirap, Tjp1, Tk2, Tle2, Tle3, Tln1, Tlnrd1, Tlr2, Tlr4, Tm6sf1, Tmbim1, Tmbim4, Tmc7, Tmed3, Tmem100, Tmem106a, Tmem119, Tmem120b,
Tmem123, Tmem135, Tmem141, Tmem154, Tmem160, Tmem18, Tmem184a, Tmem184b, Tmem37, Tmem38a, Tmem39a, Tmem42, Tmem44, Tmem50b, Tmem51, Tmem59, Tmem63a, Tmem86a, Tmem9, Tmem97, Tmsb4x, Tnfaip2, Tnfaip8, Tnfaip8l1, Tnfrsf1b,
Tnfsf8, Tnfsf9, Tnip1, Tob2, Top3b, Tpbg, Tpd52, Tpi1, Tpm3, Tpm4, Tppp, Tprkb, Tpst2, Traf5, Trafd1, Trappc6a, Trem2, Treml2, Trerf1, Trex1, Trib3, Trim11, Trim25, Trim26, Trim47,
Trim8, Trip6, Trit1, Trpc4, Trpm1, Trpm2, Trpm6, Trps1, Trpt1, Tsc22d1, Tspan14, Tspan17, Tspan18, Tspan5, Tspo, Tssc4, Ttc9, Ttyh2, Tuba1b, Tubb2a, Tubgcp5, Tusc1, Twf2, Txndc11, Txndc16,
Txnip, Txnrd1, Tyrobp, Tyw2, Uaca, Uap1, Ubap2, Ubb, Ube2i, Ube2l6, Ube2q1, Ubtd1, Unc13b, Unc5a, Unc93b1, Upk1a, Upk1b, Uqcrfs1, Usp12, Usp18, Usp2, Usp21, Usp30, Usp4, Uspl1,
Vapa, Vat1, Vav1, Vav2, Vcl, Vegfa, Vipr1, Vkorc1, Vps13c, Vps18, Vps37b, Vrk2, Was, Wasf2, Washc5, Wdfy2, Wif1, Wnk1, Xrcc3, Xrcc5, Yipf7, Yrdc, Zbp1, Zbtb43, Zbtb6,
Zdhhc14, Zdhhc21, Zdhhc6, Zfand2a, Zfas1, Zfp1, Zfp36l2, Zfp90, Zfyve21, Zmiz1, Zmym3, Znrf1, Zyx
